GSE210388_2_v_0_ror2_human
Homo sapiens, Harmonizome dataset RummaGEO Gene Perturbation Signatures

sbc3 control lung cell line sbc 3 small cancer vs sbc3 ror2ko lung cell line sbc 3 small cancer ror2 knockout (RummaGEO, )

Study: GSE210388
Link: https://rummageo.com/term-search?q=GSE210388
Set type: gene perturbation
Association: gene-gene perturbation associations by differential expression of genes across RNA-seq samples from NCBI GEO
Measurement: gene expression by RNA-seq

Increased expression (1066):
A1CF, ABCB4, ABCG1, ABHD10, ABHD16A, ACAA1, ACD, ACKR3, ACOT9, ACP6, ACSL4, ACSL5, ACSM6, ACTN4, ACTR3C, ACVR1, ACVR1C, ACY3, ADAM7, ADAMTS3, ADAMTS6, ADCY2, ADD3, ADGRB2, ADGRE5,
ADGRG1, ADGRL4, ADORA2A, ADPRM, AGBL1, AGL, AKAP12, AKR1C1, AKR1C2, AKR1C3, ALCAM, ALDH1A2, ALOX5AP, AMACR, AMIGO2, AMPD3, AMZ2, ANK1, ANKH, ANKRD13A, ANKRD30B, ANKRD35, ANTXR1, ANXA11, ANXA4,
ANXA5, AP1S1, AP1S2, APLF, APOBEC3C, APPL2, ARAP2, ARHGAP18, ARHGAP31, ARHGAP40, ARHGAP42, ARHGDIB, ARHGEF15, ARHGEF28, ARHGEF6, ARID5A, ARPC3, ARRB1, ASAP2, ASPH, ATG16L2, ATG2A, ATOH8, ATP2A3, ATP5F1E,
ATP5MF, ATP5PF, ATP6V0A4, ATP6V1G2, ATXN3, ATXN7L1, AUH, B2M, B3GNT5, B3GNT9, B4GALT4, BAIAP2L2, BAZ2B, BBLN, BBS2, BBX, BCAS3, BCKDHB, BCL10, BCL11A, BCO1, BDH2, BDKRB1, BDKRB2, BDNF,
BEGAIN, BEND7, BEX2, BHLHE40, BICDL1, BIVM, BMF, BMP1, BMPER, BMPR1A, BOLA3, BOLL, BPNT1, BSX, BTBD8, BTG1, C11orf86, C12orf75, C13orf42, C14orf119, C19orf53, C1D, C1orf115, C3, C3orf80,
C6orf15, C6orf89, C9orf85, CA13, CA2, CA8, CACHD1, CACNA1B, CALY, CAMK2D, CAMK2N1, CAPNS1, CAPRIN2, CARD10, CASK, CASP10, CASP8, CATSPER1, CBLN2, CCDC112, CCDC181, CCDC88A, CCL26, CCM2, CCN3,
CD109, CD274, CD36, CD40, CD47, CD59, CD63, CD83, CDH15, CDIN1, CDK18, CDKN2A, CDON, CELF3, CEP164, CFH, CGN, CHCHD7, CHGB, CHI3L1, CHMP1B, CHRM1, CHRM3, CHRNA9, CHRNE,
CHST2, CIMAP3, CIRSR, CISD1, CITED4, CLCA1, CLDND1, CLRN3, CMAS, CMC1, CMC4, CMTM7, CNRIP1, COL13A1, COL16A1, COL17A1, COL5A3, COMP, CORIN, COX7C, CPA1, CPLX2, CPQ, CRACD, CREM,
CRIM1, CRISPLD1, CRLF3, CRTAM, CRTAP, CRYBB3, CRYBG3, CRYZ, CSF2RB, CSRNP1, CSRP2, CTBS, CTDSPL, CTPS2, CTSG, CTSS, CTTN, CUL7, CWC22, CXCR4, CXXC1, CXXC4, CXXC5, CYB5B, CYB5R1,
CYP51A1, CYTH1, DAPK2, DCUN1D3, DDC, DDR1, DDX19A, DECR1, DEMA1, DEPDC7, DHCR7, DHRS4, DHRS4L2, DHRS7, DIAPH2, DIO3, DIPK2A, DISC1, DLGAP4, DLL1, DMKN, DNAJB2, DNAJC12, DNMBP, DOCK5,
DOCK6, DPEP2, DRAM1, DTNB, DTX3L, DUSP4, DUSP6, DZIP3, ECHDC1, ECM1, EDEM2, EDIL3, EDN3, EEPD1, EFNA1, EFNA5, EHBP1L1, EHD3, EIF4E3, ELANE, ELAPOR2, ELF3, ELL2, ELOF1, ELOVL6,
EMID1, EMILIN1, EML1, EMP3, ENDOD1, ENPP1, ENTPD4, ENTREP1, EPB41L2, EPDR1, EPHX4, EPS15L1, EPS8L3, ERAP2, ERC2, ERCC5, ERG28, ESPN, ETAA1, ETS2, ETV6, EVL, EXOC1, EXOC4, EXTL2,
F3, FAM114A1, FAM120C, FAM124A, FAM131B, FAM171B, FAM222A, FBN2, FBXL4, FBXO32, FBXO7, FBXW4, FCGR1A, FDFT1, FGD6, FGF12, FGF9, FGFBP1, FGFR4, FGGY, FHDC1, FHOD1, FIBCD1, FLOT1, FLVCR2,
FOS, FOXA3, FOXO6, FRAS1, FREM1, FRMPD2, FSTL1, FTL, FURIN, FYB1, FZD6, FZD7, GABARAPL1, GABRP, GADD45A, GALE, GALK2, GALNT5, GANC, GAS2, GATA2, GBE1, GDAP1, GIPC3, GLS2,
GOLGA8B, GPLD1, GPNMB, GPR108, GPR153, GPR158, GPR160, GPR183, GPR27, GPR37, GPRC5B, GRK5, GRM5, GRN, GRPR, GSDME, GSN, GSTM3, H2AC11, H2AC4, H2AC6, H2BC12, H2BC21, H2BC4, H2BC5,
H3-7, H3C7, H4C15, HBA2, HDDC2, HDX, HEBP2, HERC4, HEY1, HEY2, HHAT, HHLA1, HIC1, HIPK2, HIVEP1, HIVEP2, HIVEP3, HLA-B, HLA-DRA, HLA-DRB1, HLX, HMGCS1, HMGN4, HNF1A, HOMER3,
HOXB5, HOXB6, HOXB7, HOXB8, HOXB9, HPCAL1, HRC, HRNR, HSD17B11, HSD17B12, HSD17B7, HSFX2, HSPB1, HTR7, HUNK, ICA1, ICAM1, ID1, ID3, IDS, IFI16, IFI27L2, IFI44, IFI44L, IFNLR1,
IFT57, IGF1, IGF1R, IGFBP2, IGFBP3, IGSF11, IGSF8, IL17RD, IL1RAP, IL4I1, INAVA, INPP1, INPP5D, INTS1, INTS6L, IP6K3, IQSEC2, IRF7, ISG20, ITGA3, ITGA5, ITGB2, ITM2B, ITM2C, ITPKB,
ITPR3, JARID2, JMJD1C, JOSD2, JRKL, KATNAL2, KCNF1, KCNH8, KCNK13, KCNK5, KCNMB4, KCTD1, KDF1, KDM1A, KDM2A, KDM5D, KIAA0319L, KIAA0513, KIAA1191, KIAA1217, KIAA1549, KIAA1671, KICS2, KIF13B, KIF21A,
KIF26B, KIFAP3, KIT, KLF2, KLF3, KLF5, KLF6, KLHL2, KLHL3, KLHL30, KLHL41, KLK13, KMT5C, KRCC1, KRT15, KRT7, KRTAP5-10, KTN1, KXD1, LACTB2, LAMA4, LAPTM4A, LAPTM4B, LARP6, LBX1,
LCMT2, LDB3, LDOC1, LGALS1, LGR5, LHFPL2, LHFPL3, LHX1, LHX5, LHX9, LIMK1, LMTK2, LOC102724428, LOXL2, LPIN1, LRATD2, LRCH4, LRP1B, LRRC36, LRRC61, LRRCC1, LRSAM1, LTA4H, LTBP1, LTBP3,
LYN, LYPLAL1, LYZ, MACIR, MAFF, MAGEB17, MAGED1, MAGED4, MAGED4B, MAMLD1, MAN1A1, MAOA, MAOB, MAP2K6, MAP3K11, MAP3K5, MAP7, MAP7D2, MAPKAPK2, MARCKS, MAST4, MB21D2, MBOAT2, MCC, MCOLN3,
MDGA1, MED13L, MED23, MEF2D, MEIS1, MEST, METTL8, MFAP4, MFAP5, MFNG, MFSD12, MGST2, MICB, MID2, MILR1, MISP, MLLT11, MLLT3, MLLT6, MMP24, MND1, MNDA, MNS1, MOGAT3, MPZ,
MSMO1, MSRB2, MTCL3, MTMR11, MTX2, MUC12, MUC13, MUC3B, MUSTN1, MVD, MVK, MXD4, MYCBP2, MYL6B, MYLIP, MYO15A, MYO1B, MYO1E, MYO7B, MYOM2, NAALADL1, NAB1, NABP2, NADSYN1, NBDY,
NBEAL1, NCF1, NCKAP1L, NCOA1, NCOA7, NDEL1, NDNF, NDST3, NDUFA2, NECTIN1, NECTIN3, NECTIN4, NEFH, NEFL, NEK9, NES, NEUROD1, NFKB1, NFKB2, NGLY1, NIBAN2, NID1, NIFK, NLK, NLRC5,
NMNAT2, NOVA1, NPC1, NPEPL1, NPL, NPNT, NPRL3, NPY1R, NR0B2, NR1H2, NR2F1, NRP2, NTM, NTNG2, NUDT15, NUTM2B, NXF3, NXPH3, OAF, OGDHL, OLFM1, OSBPL1A, OSBPL3, OXR1, P2RX6,
P2RY1, PABPC4L, PACSIN3, PALM2AKAP2, PAQR9, PARM1, PARP14, PARP9, PAX9, PCBP4, PCDH10, PCDH11X, PCDH7, PCDHA1, PCDHAC2, PCDHB10, PCDHB16, PCDHGA11, PCMTD1, PCNX4, PCOLCE, PCOLCE2, PCSK1, PCSK6, PCSK9,
PDCD4, PDE1C, PDE3A, PDE8B, PDHB, PDK3, PECAM1, PELI1, PELI2, PGAP4, PHC2, PHF10, PHF11, PHF14, PHKA1, PHLDA1, PHLDA2, PHLDB2, PHTF1, PHYH, PHYHIP, PI15, PIAS3, PID1, PIGB,
PIK3AP1, PINK1, PIP4K2A, PIP4P2, PKHD1L1, PKIA, PKN1, PLA2G4D, PLA2G4F, PLAU, PLB1, PLCB2, PLCD1, PLD3, PLEKHA1, PLEKHA2, PLEKHG4B, PLEKHG7, PLPP6, PLS1, PLSCR1, PLXND1, PM20D1, PMEPA1, PNPLA3,
PNPLA4, PNRC1, POC1B, POC1B-GALNT4, POMGNT1, PON2, POPDC3, PPP1R18, PPP1R3G, PRAG1, PRDM1, PRDM11, PRDM5, PRDM6, PRDM8, PRKAR1A, PRKCSH, PROC, PROCR, PROM1, PROS1, PROX1, PRR5, PRSS12, PRTG,
PTCD2, PTGFR, PTGR3, PTPN14, PTPN21, PTPRE, PTPRJ, PTPRK, PTS, PWWP3A, PXDNL, PYGL, QDPR, QPRT, RAB20, RAB30, RAB33B, RAB3C, RAB5B, RABGAP1L, RAC2, RAD51B, RAI1, RAI14, RALB,
RALGPS2, RALYL, RANBP9, RAP1GAP2, RAP2A, RARA, RASA4, RASD1, RASSF3, RASSF6, RBMS2, RBPMS, RDH10, REEP5, RELB, REPS2, RERE, REXO2, RFX5, RGCC, RGMB, RGS16, RGS17, RGS2, RGS20,
RGS3, RHOBTB2, RHOBTB3, RHOD, RHOF, RHOU, RIMBP2, RIMKLB, RIMS4, RIN3, RIPK2, RNASEH2A, RNF103-CHMP3, RNF135, RNF182, RNF19A, RNPEP, ROBO1, ROCK2, RPAP2, RPH3AL, RPL12, RPL22L1, RPS6KA6, RTL5,
RUFY1, RUNDC3A, RUNX2, RWDD3, S100A10, S100A11, S100A13, S100A2, S100A3, S100A4, S100A6, SACK1A, SATB1, SC5D, SCARB2, SCG2, SCGB3A2, SCN8A, SCRT2, SCUBE2, SDC2, SDC4, SDCBP, SEC14L5, SEMA3G,
SEMA4B, SERINC5, SERPINE2, SESN3, SEZ6L2, SFTPA2, SH3BGRL, SH3BP4, SH3BP5, SH3RF3, SHOX2, SIGLEC1, SIK2, SIL1, SLC12A5, SLC15A3, SLC18B1, SLC22A15, SLC2A12, SLC30A8, SLC35E4, SLC35F2, SLC4A10, SLC5A12, SLC5A9,
SLC6A15, SLC6A6, SLC7A8, SLFN5, SLITRK5, SLX4IP, SMARCA1, SMARCD2, SMC6, SMCO4, SMIM14, SMIM30, SMPDL3A, SNAI1, SNAP25, SNCG, SND1, SNRPD2, SNX16, SNX7, SOAT1, SOCS2, SORL1, SP140L, SP8,
SPATA6, SPATS2L, SPI1, SPINK1, SPMIP6, SPRED3, SPRY2, SQLE, SREBF2, SRGN, SSH3, ST20-MTHFS, ST3GAL4, ST3GAL6, ST6GAL1, ST6GALNAC2, ST6GALNAC4, STAMBPL1, STARD10, STARD4, STAT6, STBD1, STC1, STING1, STK10,
STX3, STX7, STXBP3, STXBP5, SUCLA2, SUPT3H, SYCP2, SYK, SYNE1, SYT12, SYT17, TACC2, TADA3, TAL1, TBC1D10A, TBCA, TBX10, TBX2, TBXAS1, TCF21, TCF7L2, TCP11L2, TDRD7, TEC, TENT5A,
TESC, TFEC, TGFA, TGFB1, TGFB1I1, TGFBI, THSD7A, TIE1, TIGD4, TIMMDC1, TJP2, TLE4, TM4SF4, TMEM131L, TMEM150C, TMEM151A, TMEM154, TMEM171, TMEM260, TMEM47, TMEM59, TMOD1, TMSB10, TNFRSF11A, TNK1,
TNNT1, TNS1, TOMM7, TOX4, TP53BP1, TP53INP1, TPCN2, TPD52, TPM2, TPM4, TPT1, TREM2, TRERF1, TRIB1, TRIM5, TRIM63, TRIM68, TRIO, TRIP10, TRIQK, TSHZ1, TSLP, TSPAN15, TTC8, TUBB2A,
TUBG2, TULP4, TXNL1, TYR, TYROBP, TYSND1, UBASH3B, UBE2E3, UBE2H, UBTD1, UCP2, UNC13A, UNC13D, UQCRB, USH1C, USP11, USP53, UST, VANGL1, VASN, VCAM1, VCAN, VGF, VGLL4, WBP2,
WDFY4, WDR77, WFDC10B, WFDC2, WFDC5, WIPF1, WNT11, WNT3, WNT6, WWC1, XPNPEP1, YPEL3, YPEL5, ZCCHC12, ZCCHC2, ZDHHC1, ZDHHC21, ZEB2, ZFHX3, ZHX2, ZIC1, ZIC2, ZIC4, ZNF189, ZNF215,
ZNF254, ZNF395, ZNF462, ZNF532, ZNF536, ZNF600, ZNF618, ZNF704, ZNF705B, ZNF705D, ZNF705G, ZNF711, ZNF736, ZNF827, ZSWIM4, ZSWIM6

Decreased expression (806):
ZCCHC3, ZNF831, CROT, LMX1B, COXFA4L2, RAB3IP, LMAN2L, TTC39B, RHAG, C4orf17, TRIM71, APOB, CBX2, RNF150, ZSWIM5, ISLR, CACNA2D2, TMC5, CDADC1, AMOT, XPOT, VENTX, FZD9, RIMS3, TEF,
ABCA13, CECR2, RND3, RNF122, XPO5, SPANXN3, LINC02610, LCN10, DBN1, GZMM, RTN3, OPLAH, CLMB, PRR23D2, THRA, PPP1R15B, LRRC51, KIAA1549L, ALPP, BLVRA, TTYH2, SLC45A1, MYCL, LOC102724560, AHNAK,
SYT7, NRTN, NBEAL2, MORF4L1, KDM4C, ARHGAP24, CORO2A, ZFP14, ALDH1L1, GCFC2, SLC38A3, YTHDF1, DNAH2, DYNLT1, GINM1, ADAM29, FAM240A, PDCD1, ADH5, ULK2, RAB15, RXRA, FAM9C, SLC1A4, DEPTOR,
RALGAPA2, ZNF512, COX20, KCTD15, IFT22, DLK2, DAND5, GOLGA7, SLC16A2, SFRP1, PSAT1, DLGAP3, BAHD1, KCNG1, VEPH1, STK32C, DOLPP1, DIPK1C, ANKRD27, CCDC106, CADM4, SLC38A5, RASA3, GBX2, LIX1,
PA2G4, SLC7A1, DCTN3, HOXC4, ATF5, SVEP1, AQP5, ALDH1L2, DCAF7, SDC3, IL15RA, CYP1A1, LY6H, LARGE2, RHOBTB1, KCNJ4, MARK3, SLC1A1, PSMC3IP, EXOSC8, DUSP9, AGAP1, PPARA, SEPTIN8, REEP6,
MUC21, PLCG2, GLYAT, PPIAP40, EEIG1, PIANP, ARFGAP2, KCNQ1, EFCAB6, IGFBP4, EIF1, SLC25A42, GINS1, OLAH, ATG4B, TCF7, PREX2, MSRB3, KDM4A, SPOP, SRPRB, ACVR2B, TERT, ODF2L, RERGL,
KLHDC8B, HHIP, DBNDD1, GPT2, PRSS33, E2F2, AHCYL1, WDR86, PRSS8, JDP2, CDT1, ANP32B, TMEM254, GLB1L2, ANKRD1, RENBP, PCYOX1L, INAFM2, HNRNPH3, TMEM268, ASIC1, PTGS2, ASMTL, GPAT4, ATF4,
SH2B3, NAGA, EEF1A2, ADSS2, ZMAT4, TMSB4X, PPP2R3C, ITGA9, RNF187, NRBP1, TECR, PTGES2, STIP1, ERLIN2, MTO1, CD24, SPEF2, UBE2L6, GALNT18, KRT222, COMMD7, PSIP1, MYOM1, OAZ3, PSPH,
KIF1A, C3orf52, RGPD8, CIMAP1D, CCDC178, ABCA3, LRP11, TRIM7, PLXNC1, EPB41L1, TINAGL1, ASS1, SH3RF2, CCDC170, PLTP, CAMK1D, ASXL3, AARS1, SLC1A5, ARL4C, CCDC121, MUC4, GPD1, P2RY4, HOXC12,
SKAP1, BCAT2, PDGFA, PXMP2, MAT2A, DNAAF11, TET1, SERPINH1, FOXS1, PDXK, C1QL4, KIFC1, INHBE, CDKN1B, CLRN1, ABT1, BCL6, CASZ1, PKDCC, SHROOM2, CEBPG, RGPD6, DNER, BMP10, NDUFV2,
ANXA8L1, CAMK2B, ASPNAT, SEMA4C, ILF3, PPM1L, RASGEF1C, TIPARP, AFG2A, ZMYND10, PGLS, ST8SIA2, ZNF438, SLC39A14, PALM3, ABHD12, COL4A2, DAG1, UGCG, MID1IP1, ADH6, SIPA1L1, LSP1, PREX1, HOXC11,
MYO5B, IMMT, SERPINB9, TMEM8B, ADM2, IARS1, ST7L, TC2N, FLRT1, PRAME, SOCS1, ADAMTS2, WDR91, RMND5A, VEGFA, SPA17, DKKL1, ONECUT3, KIF22, PTCH1, TRAF3, SPECC1, MCRIP1, CLDN17, SCN4B,
ACBD7, PLD6, RIMKLA, HOXC13, BHLHA15, B4GALT2, BCL7A, SATL1, TET3, SLC16A3, SLC38A9, EIF3C, RADIL, ADAP1, NOTUM, CRYAB, SARS1, IQGAP3, SSR3, FANCC, IL27RA, CDK5R1, TMEM126A, C4orf54, HNRNPA3,
F11R, RTN4RL1, BMP8B, VASH1, PLCE1, ALOX15, FKBP1B, IGF2BP1, FAIM2, ZBTB5, RFXAP, SEC63, ELMOD1, FOLH1, SEL1L3, GNG7, HSPA6, COLGALT2, TAX1BP1, TSPAN33, SLC37A4, STIM2, PPM1H, GJA4, EVA1A,
PSORS1C2, COL4A1, SYTL2, ZNF324, GINS4, ANKRD30A, ATP6V0E2, BLTP3A, EGFR, HIC2, TMIE, C1orf21, TCIRG1, MORN4, PSMD14, AP2A2, TOP6BL, NOTCH3, WDR35, NFIX, ARHGAP29, ARL2, KLF9, MARS1, TTYH3,
LRRC47, LIN28A, FOXRED2, MYEOV, ARMC9, FGD1, ROBO2, HOXC10, CELSR1, SEMA6B, MYLK3, MAGEH1, SMARCE1, GARIN5A, COL8A2, TMEM26, ANKFN1, CD34, GRID2IP, P3H2, SLC2A8, FAM241A, SEMA4D, EIF5, SNCB,
RORA, NSD1, ASRGL1, SLC6A9, PLCXD1, MXD1, CAMKMT, CHRNB1, CEBPA, HSD17B1, ZNF248, AP3M2, ELF4, BACC1, IRF2BPL, MAK16, YIF1B, SHMT2, CHURC1-FNTB, TARS1, ECI1, COL14A1, RNF41, UAP1L1, FKBP3,
ERCC2, NSMF, IL21, RASAL2, FZD1, TGFBR2, CYB5R5, CRIPTO, BBS12, SEMA3F, RABL2B, PDE10A, FRY, DISP2, PITPNM3, LBHD2, GARS1, HIGD1B, XXYLT1, SPANXN4, SPARC, ARL4D, CRIP2, PRXL2B, STRBP,
DUSP22, FAF2, FOXO3, SLC46A1, PTTG1IP, PKP3, GRAMD4, OGA, HMX3, EHBP1, TBC1D30, TADA2B, KLF13, RHEBL1, EPSTI1, TSEN15, PCBP1, PTX3, RANGAP1, ALDH8A1, LRRC72, IQCK, MBOAT1, HSPA2, LZIC,
CNPY1, RCC2, PRDM16, CRISP3, KANK1, NPIPA2, PCK2, SLC7A5, PXK, PCM1, EIF4EBP1, TCTN2, PPP2R5D, HSPG2, GAREM2, ZDBF2, SH3TC2, GRK6, HOXB13, HOXD12, CBFA2T3, NUPR1, SLC39A3, PNMA6A, RMP64,
RNF43, LONP1, C2CD4C, AGPAT2, DNAJC15, LNX1, STX11, CDCA4, PGF, TLN2, STOX2, TRAFD1, RALGPS1, RNF121, C22orf39, TSPAN4, CTNNBIP1, EPAS1, CDC16, SLC3A2, TRIM25, LONRF2, CDK14, KRTAP3-1, CD276,
ANK2, NPAS2, LMO4, BCOR, ILDR2, HDGF, HDAC4, SYPL2, SHH, HR, CORO2B, MMP15, GOLT1A, PNMA2, IRF2BP2, DOP1B, PPT1, SMARCD3, GATA5, CKAP5, NXPH4, RNF223, ERP29, ZNF285, LOC105378220,
FHIP1A, ZNF516, CBX4, TMEM41A, DNAJB1, PLAGL2, SNAPC3, BTF3L4, STC2, XBP1, NECAB2, COL5A1, ADH7, AK4, CDKN2D, PRR33, DNASE2, TCEANC, FKBP9, MGLL, GADD45B, IGDCC3, MOK, LRRC2, TMEM185B,
NARS1, RGS9BP, ACSF3, SPINK5, ZNF682, B4GALT1, ARRB2, PALMD, SLCO2A1, PIGS, C19orf38, CRPPA, LYNX1, KIF2C, TMCC3, SOSTDC1, CYB5A, ANKRD9, EIF2S2, RASD2, CAPZB, PRRT4, CTSD, TRIB3, IGF2,
REEP4, JAM3, NRG1, ARNT2, RSL24D1, SGPL1, SYT8, UGT3A2, RTN4R, FZD5, RASL10B, BSCL2, ZNF773, KRT28, KMT5B, VSIG2, GPC1, COPZ1, COL26A1, FANCM, SOX18, TBC1D24, HEATR6, PLPPR2, RRP1B,
CARS1, YARS1, NKIRAS2, CHAC1, MASP1, ERRFI1, F5, SPAG16, RMI2, ISYNA1, NAV1, HAX1, P3H4, IFTAP, CSTF3, PIERCE1, CBX8, TMEM164, CFAP206, METRNL, PERP, CCDC71L, SLC2A4, CUL1, CCNB1IP1,
CTXN1, CCDC169-SOHLH2, DDR2, SRD5A3, NALF2, AIF1L, CNNM4, MMP12, PBX4, RUNDC3B, EXOC3L4, ARF5, FOSB, TPPP, USP2, PCDH1, CNTFR, FUT1, SRGAP2, TBR1, DDN, ZNRF3, HRK, CHRM4, CCNF,
MTHFD2, SEPTIN3, CCND1, SCEL, CFAP69, TNFAIP2, TMEM52, MATK, NBEA, NEBL, SMAD7, PRR11, PDGFC, DTX4, LRRC8B, CYB561, ENOSF1, CLIP3, ASNS, EPRS1, SLC12A7, MEX3A, FBXW9, HSFX1, CEBPB,
IGSF3, PYCR1, TRMT10A, PHGDH, HACL2, MB, ANKRD12, ALG3, SMAGP, TIMM44, DIRAS1, NKAIN1, TRIM58, HOXD11, CLCN5, ATP8A1, DDX39A, EZH2, BORCS7, TRIM17, AFAP1L1, AMER1, TPM1, NDRG2, FAM161A,
LRRC52, SMTNL2, MYC, ZC3H7B, PLPPR3, EXOSC1, HNRNPH1, EIF2S3, DDIT4, GID8, MMP10, HOXC6, LILRA6, RAB11FIP1, HASPIN, MRPL19, COG4, PCBP3, ATG9A, SPEF1, FXYD6-FXYD2, LAMC3, TMBIM6, FGF21, WNT5B,
SCN5A, GAL3ST3, SLC60A2, QSOX2, COLEC12, KTI12, CLMN, TMED4, MAZ, CCDC80, EFHD1, NRARP, CATSPERB, DYSF, EGFL6, GPR161, MTTP, GJA3, MAPK4, CABCOCO1, BABAM2, SPNS1, TKTL1, GPR174, MED28,
KCNK12, KLF15, SLC7A11, KIAA0753, NMT2, TNFRSF19, PTP4A3, NKD1, USP18, SCG5, RAB42, HSPB6, PHF24, MLST8, LONRF1, FAM171A2, SRSF1, UNC5B, DCLK1, SESN2, OSCP1, RFLNA, HPGD, SLC19A3, OTX1,
CPSF7, HEG1, SNRPD3, ALDH2, ELFN1, ERFE
